# BRD-A18497530_EI-293_SKB_24.0_h_10.0_um

Organism: Homo sapiens
Source: Harmonizome dataset LINCS L1000 CMAP Signatures of Differentially Expressed Genes for Small Molecules
Set type: small molecule perturbation
Association: gene-small molecule associations by differential expression of gene following small molecule perturbation
Measurement: gene expression by L1000 assay

Increased expression (121):
1060P11.3, ADD3, ADH1B, AGT, ALB, AMFR, ANGPTL2, ANOS1, AP3S1, APLP1, APOH, AQP1, ASPN, BCL11A, C3, CA12, CADM1, CCL2, CCL20, CCL4, CCL8, CD24, CDH1, CELSR1, CES1,
CFD, CHI3L1, CKB, COL18A1, COL4A5, COL6A1, CPE, CTSV, CTSZ, CXCL10, CXCL14, CYLD, DDHD2, ECHDC2, EGR1, ENPP2, EPCAM, ESR1, EXPH5, FABP4, FABP5, FAM162A, FBLN1, FGFR3, FGG,
FMO2, FOSB, FRS2, FRZB, G0S2, GADD45B, GC, GGH, GPC3, GPM6A, GPX3, GRIA2, GUSB, HNRNPL, HP, HTRA1, ID3, ID4, IDO1, IER3, IL1RN, ITM2A, LAMP5, LCN2, LEFTY1,
LPL, LRRC17, LTBP1, MAPT, MATN2, MEIS1, MEIS2, MFAP2, MMP12, MMP9, MN1, MSX1, MXI1, NR4A2, NTS, OLFM1, ORM1, PBX3, PCSK6, PERP, PIM1, PLBD1, PLIN1, PLVAP, PRKCB,
PROS1, PTPRC, RBP4, RGS5, SCARB2, SDC2, SERPINA1, SERPING1, SFRP4, SLC16A1, SLPI, SOX17, SPARCL1, TCF4, TF, THBD, TSPAN7, TUSC3, TYROBP, ZBED2, ZSCAN18

Decreased expression (147):
- ADSL (adenylosuccinate lyase)
- ALDH1A1 (aldehyde dehydrogenase 1 family member A1)
- APEX1 (apurinic/apyrimidinic endodeoxyribonuclease 1)
- ARFIP2 (ARF interacting protein 2)
- ARHGAP29 (Rho GTPase activating protein 29)
- ARHGEF2 (Rho/Rac guanine nucleotide exchange factor 2)
- ASCC3 (activating signal cointegrator 1 complex subunit 3)
- ATMIN (ATM interactor)
- BAG3 (BAG cochaperone 3)
- BLCAP (BLCAP apoptosis inducing factor)
- BLVRA (biliverdin reductase A)
- CCNG2 (cyclin G2)
- CCT2 (chaperonin containing TCP1 subunit 2)
- CCT4 (chaperonin containing TCP1 subunit 4)
- CCT5 (chaperonin containing TCP1 subunit 5)
- CD59 (CD59 molecule (CD59 blood group))
- CDC25B (cell division cycle 25B)
- CDK4 (cyclin dependent kinase 4)
- CDKN1A (cyclin dependent kinase inhibitor 1A)
- CLTA (clathrin light chain A)
- CLTC (clathrin heavy chain)
- CRK (CRK proto-oncogene, adaptor protein)
- CRYBG1 (crystallin beta-gamma domain containing 1)
- CSNK2A1 (casein kinase 2 alpha 1)
- CSRP1 (cysteine and glycine rich protein 1)
- DDIT4 (DNA damage inducible transcript 4)
- DKK1 (dickkopf Wnt signaling pathway inhibitor 1)
- DNAJA1 (DnaJ heat shock protein family (Hsp40) member A1)
- DNAJB1 (DnaJ heat shock protein family (Hsp40) member B1)
- DRAM1 (DNA damage regulated autophagy modulator 1)
- DUSP4 (dual specificity phosphatase 4)
- EIF2S2 (eukaryotic translation initiation factor 2 subunit beta)
- EIF3B (eukaryotic translation initiation factor 3 subunit B)
- EIF3F (eukaryotic translation initiation factor 3 subunit F)
- EIF5A (eukaryotic translation initiation factor 5A)
- EMX2 (empty spiracles homeobox 2)
- EPS8 (EGFR pathway substrate 8, signaling adaptor)
- ERBB2 (erb-b2 receptor tyrosine kinase 2)
- FHL2 (four and a half LIM domains 2)
- FOXO3 (forkhead box O3)
- GDF15 (growth differentiation factor 15)
- GLOD4 (glyoxalase domain containing 4)
- GLRX (glutaredoxin)
- GLRX3 (glutaredoxin 3)
- GLS (glutaminase)
- GNA11 (G protein subunit alpha 11)
- GSPT2 (G1 to S phase transition 2)
- GTPBP8 (GTP binding protein 8)
- HMOX1 (heme oxygenase 1)
- HOXA10 (homeobox A10)
- HOXB7 (homeobox B7)
- HSPA1A (heat shock protein family A (Hsp70) member 1A)
- HSPA8 (heat shock protein family A (Hsp70) member 8)
- HSPH1 (heat shock protein family H (Hsp110) member 1)
- IARS2 (isoleucyl-tRNA synthetase 2, mitochondrial)
- JPT1 (Jupiter microtubule associated homolog 1)
- KAZN (kazrin, periplakin interacting protein)
- KCTD12 (potassium channel tetramerization domain containing 12)
- KRT7 (keratin 7)
- LASP1 (LIM and SH3 protein 1)
- LDLR (low density lipoprotein receptor)
- LIMA1 (LIM domain and actin binding 1)
- LIMCH1 (LIM and calponin homology domains 1)
- LRRC59 (leucine rich repeat containing 59)
- MACF1 (microtubule actin crosslinking factor 1)
- MARCKS (myristoylated alanine rich protein kinase C substrate)
- MBNL2 (muscleblind like splicing regulator 2)
- MED1 (mediator complex subunit 1)
- MID1IP1 (MID1 interacting protein 1)
- MKKS (MKKS centrosomal shuttling protein)
- MRPL12 (mitochondrial ribosomal protein L12)
- MRPS16 (mitochondrial ribosomal protein S16)
- MRPS35 (mitochondrial ribosomal protein S35)
- MSMB (microseminoprotein beta)
- MTHFD2 (methylenetetrahydrofolate dehydrogenase (NADP+ dependent) 2, methenyltetrahydrofolate cyclohydrolase)
- MYBPC1 (myosin binding protein C1)
- NACC2 (NACC family member 2)
- NGDN (neuroguidin)
- NKX3-1 (NK3 homeobox 1)
- NNMT (nicotinamide N-methyltransferase)
- NOP56 (NOP56 ribonucleoprotein)
- NRN1 (neuritin 1)
- NSFL1C (NSFL1 cofactor)
- NUP62 (nucleoporin 62)
- NXN (nucleoredoxin)
- OAT (ornithine aminotransferase)
- OSR2 (odd-skipped related transciption factor 2)
- OXA1L (OXA1L mitochondrial inner membrane insertase)
- PANK2 (pantothenate kinase 2)
- PCGF2 (polycomb group ring finger 2)
- PCNA (proliferating cell nuclear antigen)
- PDGFA (platelet derived growth factor subunit A)
- PHB1 (prohibitin 1)
- PIK3R1 (phosphoinositide-3-kinase regulatory subunit 1)
- PNP (purine nucleoside phosphorylase)
- POLR1D (RNA polymerase I and III subunit D)
- POPDC3 (popeye domain cAMP effector 3)
- POU2AF1 (POU class 2 homeobox associating factor 1)
- PPFIBP2 (PPFIB scaffold protein 2)
- PPP2R3C (protein phosphatase 2 regulatory subunit B''gamma)
- PRMT5 (protein arginine methyltransferase 5)
- PROM1 (prominin 1)
- PSMD3 (proteasome 26S subunit, non-ATPase 3)
- PSMG1 (proteasome assembly chaperone 1)
- PTX3 (pentraxin 3)
- PUF60 (poly(U) binding splicing factor 60)
- RAB11FIP2 (RAB11 family interacting protein 2)
- RAE1 (ribonucleic acid export 1)
- RARRES1 (retinoic acid receptor responder 1)
- RCHY1 (ring finger and CHY zinc finger domain containing 1)
- RGS2 (regulator of G protein signaling 2)
- RIN2 (Ras and Rab interactor 2)
- RNF114 (ring finger protein 114)
- RNPS1 (RNA binding protein with serine rich domain 1)
- RPL36AL (ribosomal protein L36a like)
- RPS11 (ribosomal protein S11)
- SACM1L (SAC1 like phosphatidylinositide phosphatase)
- SCAND1 (SCAN domain containing 1)
- SEPTIN9 (septin 9)
- SERPINB6 (serpin family B member 6)
- SLC16A3 (solute carrier family 16 member 3)
- SLC1A1 (solute carrier family 1 member 1)
- SLC38A2 (solute carrier family 38 member 2)
- SNRPB (small nuclear ribonucleoprotein polypeptides B and B1)
- SNRPB2 (small nuclear ribonucleoprotein polypeptide B2)
- SQSTM1 (sequestosome 1)
- SREBF1 (sterol regulatory element binding transcription factor 1)
- SUPT16H (SPT16 homolog, facilitates chromatin remodeling subunit)
- SYNCRIP (synaptotagmin binding cytoplasmic RNA interacting protein)
- TBC1D4 (TBC1 domain family member 4)
- TCN1 (transcobalamin 1)
- TFAP2C (transcription factor AP-2 gamma)
- TMEM11 (transmembrane protein 11)
- TNFRSF10B (TNF receptor superfamily member 10b)
- TRAPPC3 (trafficking protein particle complex subunit 3)
- TRIM28 (tripartite motif containing 28)
- TRIM8 (tripartite motif containing 8)
- TSC22D3 (TSC22 domain family member 3)
- TSPYL5 (TSPY like 5)
- TXLNA (taxilin alpha)
- TXNRD1 (thioredoxin reductase 1)
- TYMS (thymidylate synthetase)
- USP22 (ubiquitin specific peptidase 22)
- UTP18 (UTP18 small subunit processome component)
- VCP (valosin containing protein)
- YBX3 (Y-box binding protein 3)
- YWHAE (tyrosine 3-monooxygenase/tryptophan 5-monooxygenase activation protein epsilon)
